Gene set: CSTB
Organism: Homo sapiens
Source: Harmonizome dataset CM4AI KOLF21J CRISPRi Gene Perturbation Atlas
Set type: gene perturbation
Association: gene-gene perturbation associations by differential expression of gene A following perturbation of gene B
Measurement: gene expression by RNA-seq
cystatin B (stefin B). The cystatin superfamily encompasses proteins that contain multiple cystatin-like sequences. Some of the members are active cysteine protease inhibitors, while others have lost or perhaps never acquired this inhibitory activity. There are three inhibitory families in the superfamily, including the type 1 cystatins (stefins), type 2 cystatins and kininogens. This gene encodes a stefin that functions as an intracellular thiol protease inhibitor. The protein is able to form a dimer stabilized by noncovalent forces, inhibiting papain and cathepsins l, h and b. The protein is thought to play a role in protecting against the proteases leaking from lysosomes. Evidence indicates that mutations in this gene are responsible for the primary defects in patients with progressive myoclonic epilepsy (EPM1). [provided by RefSeq, Jul 2008] (NCBI Entrez Gene Database, 1476)

Increased expression (190):
IL37, MS4A15, UBE2U, SLC9C2, PECAM1, SPINT3, ARHGAP36, GJB4, PERM1, SKOR1, OR10A6, PNMA5, CD163, CAMP, OR52A5, CARD16, CSRP3, INHBB, ARRDC5, ACTL7A, ABRA, TSSK1B, CD34, NPR3, NRSN1,
PCDHGA12, BOLA2, SPAG8, TAS2R19, TMCO5A, SPINK13, S100A5, ADAT3, ACVRL1, CRX, SMIM9, OCM2, ABCC9, GJA3, FAM228A, MYPN, OR1C1, TBC1D3B, FMOD, ELOVL3, BEND2, AVPR1A, EIF2S3B, CFAP65, GASK1B,
TMEM270, LHFPL7, H3C14, GREP1, LOC124903372, RBM33-DT, GATA3, TAS1R1, TPBGL, FOXL1, GRXCR1, ACOT1, PTPRH, LRTM3, MAGEB1, PTGDR2, MEOX1, SCRT1, TPTE, MYOG, SPDYC, PGLYRP4, RGS21, UTS2, ALG10B,
CIMIP1, FBXO40, CTSS, SLC38A3, MOG, CYTH4, ZNF703, RBMXL3, CSF1R, IL17REL, MYLK2, SYNE3, HGFAC, SMIM22, KCNA1, CYBB, FIGLA, NT5C1B, KLHL1, KLHL6, COL6A5, LRRC15, PTPN20, PTPN22, CPA2,
NPHS2, ANKRD55, SLC6A13, SPINK9, SLC6A17, HPX, ANAPC2, PRH2, CXCR4, C11orf91, ANKRD33, CYP2C19, XCR1, LYZL1, APOL4, EIF3CL, CETP, MAPK8IP2, ANKRD1, SLC34A3, FCAR, PSMA8, TMEM156, OR52N1, WFDC10A,
CABP7, GOLGA8T, POU3F2, FKBP1C, SLITRK1, CCDC70, PATE3, ZNF831, GREM1, TRIM14, GRPR, IRAK4, MCOLN3, EGLN1, FAM3A, GHR, ROM1, PGF, LRP8, HAX1, ZNF404, RRBP1, TMX4, SEL1L3, GABRA4,
IQCN, ADCY4, LAMP5, AMIGO1, DLX4, ERAS, CNTRL, TXLNG, CTNNAL1, ADAMTS7, FREM2, TEDC1, SFSWAP, RNF215, GRHL2, CEP15, CST1, MZB1, NUDT18, DYRK3, TOR1AIP2, TRIM2, RUNDC3B, MAP3K2, GRB10,
BABAM2, PSORS1C1, CDC20, YPEL5, CCL2, CCDC14, KCNE3, TAB2, SNX22, GPER1, CCDC184, SEPTIN10, PCDHGA8, NUBP1, LYSET

Decreased expression (97):
- CSTB (cystatin B)
- CFAP52 (cilia and flagella associated protein 52)
- SLC22A4 (solute carrier family 22 member 4)
- RASSF10 (Ras association domain family member 10)
- RAC2 (Rac family small GTPase 2)
- TEX101 (testis expressed 101)
- EQTN (equatorin)
- SND1 (staphylococcal nuclease and tudor domain containing 1)
- BRD3 (bromodomain containing 3)
- HEY1 (hes related family bHLH transcription factor with YRPW motif 1)
- VWC2L (von Willebrand factor C domain containing 2 like)
- ANGPTL7 (angiopoietin like 7)
- TMEM215 (transmembrane protein 215)
- AGBL4 (AGBL carboxypeptidase 4)
- IL33 (interleukin 33)
- ACE2 (angiotensin converting enzyme 2)
- MSX1 (msh homeobox 1)
- FAM181B (family with sequence similarity 181 member B)
- SLC6A3 (solute carrier family 6 member 3)
- DPPA3 (developmental pluripotency associated 3)
- KCNE2 (potassium voltage-gated channel subfamily E regulatory subunit 2)
- TRIM74 (tripartite motif containing 74)
- ZNF467 (zinc finger protein 467)
- IL16 (interleukin 16)
- MROH5 (maestro heat like repeat family member 5 (gene/pseudogene))
- RIIAD1 (regulatory subunit of type II PKA R-subunit domain containing 1)
- FAM163A (family with sequence similarity 163 member A)
- TEX53 (testis expressed 53)
- SMLR1 (small leucine rich protein 1)
- SEPTIN14 (septin 14)
- MYH7B (myosin heavy chain 7B)
- LRRIQ3 (leucine rich repeats and IQ motif containing 3)
- GLOD5 (glyoxalase domain containing 5)
- HBG2 (hemoglobin subunit gamma 2)
- UBXN7 (UBX domain protein 7)
- AMIGO2 (adhesion molecule with Ig like domain 2)
- SELENOH (selenoprotein H)
- FLT1 (fms related receptor tyrosine kinase 1)
- GPR171 (G protein-coupled receptor 171)
- KIAA1217 (KIAA1217)
- SLC46A1 (solute carrier family 46 member 1)
- CATSPERT (catsper channel auxiliary subunit tau)
- TMEM231 (transmembrane protein 231)
- SCAI (suppressor of cancer cell invasion)
- ZNF256 (zinc finger protein 256)
- EVA1B (eva-1 homolog B)
- POLR3C (RNA polymerase III subunit C)
- LTA4H (leukotriene A4 hydrolase)
- HELLS (helicase, lymphoid specific)
- CHST11 (carbohydrate sulfotransferase 11)
- WDR70 (WD repeat domain 70)
- PDLIM1 (PDZ and LIM domain 1)
- GGTA1 (glycoprotein alpha-galactosyltransferase 1 (inactive))
- PPP4R3A (protein phosphatase 4 regulatory subunit 3A)
- ATP10B (ATPase phospholipid transporting 10B (putative))
- NWD2 (NACHT and WD repeat domain containing 2)
- ARHGEF15 (Rho guanine nucleotide exchange factor 15)
- ACCS (1-aminocyclopropane-1-carboxylate synthase homolog (inactive))
- TFAP2E (transcription factor AP-2 epsilon)
- APCDD1L (APC down-regulated 1 like)
- MEI1 (meiotic double-stranded break formation protein 1)
- EDA (ectodysplasin A)
- TLL1 (tolloid like 1)
- SNCG (synuclein gamma)
- MMP25 (matrix metallopeptidase 25)
- HMGCS1 (3-hydroxy-3-methylglutaryl-CoA synthase 1)
- INSL6 (insulin like 6)
- LRRC66 (leucine rich repeat containing 66)
- INHBE (inhibin subunit beta E)
- PCDHB15 (protocadherin beta 15)
- TMEM87A (transmembrane protein 87A)
- TMEM141 (transmembrane protein 141)
- CYSRT1 (cysteine rich tail 1)
- OVCH2 (ovochymase 2)
- LGALS7B (galectin 7B)
- PLPPR2 (phospholipid phosphatase related 2)
- SYCP2 (synaptonemal complex protein 2)
- CCDC13 (coiled-coil domain containing 13)
- HSD17B1 (hydroxysteroid 17-beta dehydrogenase 1)
- FGF9 (fibroblast growth factor 9)
- ACP4 (acid phosphatase 4)
- AJM1 (apical junction component 1 homolog)
- SPOCK2 (SPARC (osteonectin), cwcv and kazal like domains proteoglycan 2)
- ZFAND1 (zinc finger AN1-type containing 1)
- NAPRT (nicotinate phosphoribosyltransferase)
- BMP4 (bone morphogenetic protein 4)
- FNDC4 (fibronectin type III domain containing 4)
- ZNF24 (zinc finger protein 24)
- MRPL27 (mitochondrial ribosomal protein L27)
- POLN (DNA polymerase nu)
- CALB1 (calbindin 1)
- SHROOM4 (shroom family member 4)
- NRXN1 (neurexin 1)
- GPATCH8 (G-patch domain containing 8)
- GPRASP1 (G protein-coupled receptor associated sorting protein 1)
- PLAA (phospholipase A2 activating protein)
- SLC30A6 (solute carrier family 30 member 6)
